Organism: Homo sapiens
Source: BioGRID ORCS
Library: BARBEKO sgRNA library (Cytosine Base Editing-Mediated Gene KnockOut, knockout, AncBE4max)
Format: Pool, positive and negative selection
Genes scored: 17833
Analysis: ZFCiBAR
Hit criterion: Score.1 (FS (Fitness Score)) < -3.0 OR Score.1 (FS (Fitness Score)) > 3.0
Study: Xu P (2021), PMID 34155407

Hits (1234):
SMC4 YAE1 TRNAU1AP SARS1 SF3B4 HSD17B12 DDX24 NFS1 PSMB5 EIF3G ZFC3H1 RNF113A RUVBL1 BCR CIAO1 MAX SART3 MED11 PELO LIPT2 CDC16 PDCD7 GRWD1 CDC73 UHRF1
POLR3D POLR1F GINS2 PHB2 YARS2 PDE12 EIF2B2 TUBG1 COPA SRSF3 PES1 PPCS LAMTOR2 MRPL33 TRAPPC1 RPL24 CENATAC SNAPC2 ISCA2 MRPL34 SCO1 ZNHIT2 PSMC2 RPS29 MRPS26
WDR77 AHCYL1 MRPS18C RPS8 FXN MEPCE SF3B2 RAD1 TIMM13 ISG20L2 CLNS1A TXNL4A EXOSC4 HSPA9 MCM2 HEXIM1 RPL23 WDR83 SNRPE EMC7 RPS5 RPS19 MRPL11 TRIAP1 RPS11
COX11 NAA30 MRPL18 EMG1 UTP23 POLR2A TICRR DHX35 WDR12 NAMPT RPLP0 UBE2N RPL7 TOP1 TRMT112 MYC XPO1 CYC1 THAP1 TOE1 UQCRC1 SLC7A6OS UPF1 TYMS SRSF1
GTF3C1 RBX1 NOP2 PSMG3 METTL17 OIP5 RPLP2 FNTB NDUFB4 CAD TOMM22 EIF4G1 RAN RRP12 CDC40 FDX2 AK6 NCBP2 MCM5 HARS1 PRPF38B CDK7 AFG3L2 DYNLRB1 EP300
IPO7 HJURP SNAPC5 RNF168 TAFAZZIN PSMB3 CARS2 GAR1 INTS5 SURF6 TFRC RPL23A NDUFAF3 OGT RPS2 CDC20 NKAP SARS2 SSBP3 SLC16A1 RFC3 MCAT GPKOW RPS4X TRMT61A
NAE1 CACTIN RSL24D1 HSF1 MCUR1 NRBP1 MRPL38 NUP133 DOLK ANAPC4 RARS2 ARCN1 CTC1 ANAPC15 HARS2 PPAN POLR2G HAUS3 NELFB WDR74 WNK1 SLC30A9 CCDC86 CHKA VPS72
WDR25 FCF1 MED19 KPNB1 FANCM RPL17 WDR48 DNTTIP1 MRPS22 EIF2B5 PSMC1 SMG7 RPS20 COX18 CTNNBL1 MRPS2 CARS1 PSMA1 MRPL10 RPL13A NUDCD3 MRPL43 MED21 KIN ANAPC5
BCAS2 NCAPH WDR43 PSMB6 POLR2B DHX33 SUPT5H EIF4A1 MRPL44 RANGAP1 HEATR3 TUBB PDRG1 PHF5A NOP53 SYS1 PLK1 XRN1 PREB TUBG2 TUBA1B KLF1 RPL18A COX15 POLR1C
RBFA TSR2 UTP25 MRPS11 DHX30 CDS2 PRPF8 INTS8 MRPL51 XPO5 PRPF19 CTR9 GEMIN5 EXOSC3 TMA16 ATP6V0B SNF8 MRPS10 TRAPPC8 SCO2 ATP6V0C YY1 RPS28 NRDE2 ZNF830
MARS2 SLBP ATP1B3 ELP5 WDR82 DTYMK GADD45A PRORP CTU2 MDN1 DDX3X PFDN6 PPP1R35 SIN3A UFSP2 SNRNP25 TUBGCP6 TIMM22 LUC7L3 SNRPB MED9 CCNA2 MAU2 EIF2AK4 AGPAT5
PFAS CCT3 DNAJC17 SFPQ PDSS2 DCTN2 BYSL ORC1 CSTF3 EIF3I TUT1 RPL31 DCAF7 ALG1 SUPV3L1 TUBE1 TTI2 TMED10 RPS18 USP39 RAD51C CENPT METTL14 RBBP4 RBM8A
UNC45A MTHFD1 DDX5 DARS2 DPH2 MAPK14 ATL2 GINS4 PSMD4 GARS1 YKT6 MRPS15 PLK4 SCD SNW1 MRPL16 DONSON YEATS4 SF3A1 RFT1 EMC3 MRPL3 RABGGTA SRSF11 TFB2M
USP8 GATC SF3A2 PMVK NOP16 EHMT1 COX10 GPATCH1 RBM22 SNRNP40 SKA3 NDUFB2 EIF3D CINP ATR PAFAH1B1 PRMT5 AP2S1 SMCHD1 NDUFB8 MED12 ATP1A1 ATP6V1A LEO1 MRPS30
POLR2I UBL5 TSEN54 GAB2 RBM42 ELAVL1 ZC3H4 NDUFB11 UTP15 RPS13 MVK TIMMDC1 MED14 COA3 MPV17L2 TRAPPC4 NUP88 GEMIN6 PITRM1 SNRNP27 SRP72 AAMP POLE SLC20A1 RPL13
MAT2A FNTA ATPAF2 SMARCB1 INTS1 RIOK2 PHIP PSIP1 COQ5 SAE1 CHEK1 BUB3 CIAPIN1 CNOT3 CDK12 MRPL53 IMP3 TOMM20 TSFM SMU1 ATP5MG LAS1L BIRC5 ROMO1 MRPL45
TPI1 CENPI ISY1-RAB43 MTPAP ALDOA EIF3B GPN2 DCP2 PGD LENG1 INTS15 UTP20 HUS1 ELAC2 FARSA IWS1 PSMC4 EXOSC2 DCTN3 MAD2L2 NACA RGP1 CDK8 MCMBP EARS2
INPPL1 WDR75 MRPL52 GATA1 ZFP91 MICOS13 RCOR1 GLRX5 AFG2B MEN1 NDUFV2 SMARCC1 DLST DPAGT1 NDUFB6 DNAJC9 NCAPH2 TEDC2 GOSR2 IDH3A CCND3 EXOSC1 DBR1 RPL15 MRPL12
FASTKD5 MRPS9 SP2 RRS1 BOD1L1 ELP4 KMT2B SKIC8 SRSF7 PSMG4 TADA1 CDK13 NAPA CFDP1 MAK16 UMPS RNPC3 UFC1 VPS35 UBTF WDR18 EEF2 NDC80 MTBP RPRD2
TEN1 COASY CYB5B QRICH1 BOP1 NEDD8-MDP1 AATF PGAM1 STARD7 TBCB RPL10 NOM1 RNASEH1 BRF2 HTATSF1 DNAJA3 RABGGTB COA5 SF3B1 STAT5B CPSF2 LSM7 RAE1 WDHD1 COX8A
MRPS5 HINFP REXO2 POLR1A TIMM50 IMMT DHX15 DCTN5 MNT USB1 SACM1L RRP1 CENPA DPY30 ISCU GTF3C4 AHCY RBMX DNM1L RPP40 TNPO1 COPE NUP54 TAF8 TUBGCP5
INTS4 RPL3 NOL12 RBMX2 PSMA7 COA6 CAMLG ZC3H18 PPP4R2 IARS1 NOC4L TUFM BCL2L1 RNMT TKT CUL3 AURKB MCM6 NOP56 RPS19BP1 PLRG1 RPL10A CCNQ SDAD1 RRM2
RPS23 PPP2R3C POLR3H MRPS35 COG8 MMACHC TP53RK CHTF18 NOP14 ARMC7 TFG LONP1 SRF PPWD1 FARSB MED30 EEFSEC TUBGCP4 ATP5PB UROD SETDB1 UBE2M CSNK1A1 XRCC6 CDC23
RFC4 PISD MTG2 CDIPT PSMA4 SLC35B1 WDR46 UBA1 RBM33 IK SMC2 UBA2 ATP5PD FAM32A ZMYND8 CDK9 PAF1 NAF1 C19orf53 PDCD11 ZMYM3 PSMD6 RPL17-C18orf32 DNAJC21 MARS1
POLG2 DCTN6 NDUFS1 NDUFB9 ASH2L CHMP2A POLR2J DDX56 CDC25A NDUFAB1 VPS13D SHC1 SSRP1 EIF4B TRIM37 BNIP1 LAGE3 SPOUT1 USP14 TERT RPS15A TEFM BCS1L PMF1 MED24
SON SOD2 TANGO6 SMC3 PRPF38A UBE2I RUVBL2 NAA25 PYROXD1 FBL GPN1 TPT1 RPL32 TADA2B GTF2F2 NOC3L XRCC5 TAF5 TSLIG1 DNAAF2 KIF4A KAT5 EXOSC7 NUCLEOLIN MBTPS2
ATP6V1H CXXC1 XAB2 CHCHD1 PABIR1 EWSR1 PUF60 RFK NLE1 WBP11 DDHD1 MAD2L1BP WBP4 SPCS2 SNRPD2 HUWE1 PHGDH NUFIP1 SPOP PCYT2 LIPT1 ADSL BTAF1 MMS19 NFE2
MCM3 SRPK1 DNAAF10 JTB HK2 SP3 RPAP2 PFDN5 FLVCR1 SRP54 HIC2 RPS16 PCNA RPS9 MTF1 RPL7L1 SUGP1 INTS11 YARS1 COQ6 SSU72 EIF1AX CLSPN MED17 CHMP4B
ERCC1 LARS2 PSMD8 UBE2D3 PSMB4 AARS1 RCC1 MRPL39 TRMT6 RIOK1 WARS2 EXOSC6 IMP4 GNL3L SHQ1 TINF2 PPCDC DIDO1 MED20 MBOAT7 SRBD1 ZNHIT6 PPIL1 FAU MASTL
H2AX HBS1L RPS3 ELP6 CABIN1 NDUFAF5 EEF1G GPN3 PTTG1 MRPL19 NXF1 AARS2 RPL4 EIF2S3 PSMD11 RPL12 INO80B DDX10 TAF1C MRPL15 YLPM1 SMARCE1 DDX52 ABHD11 CCAR1
HNRNPU NOL8 PPP1R15B ERH MBD3 CDCA3 ZNF511 FUBP1 UBA3 EIF5A DHX9 RAD17 MRPS17 ASF1A GSPT1 WDR1 UTP3 PBX2 SLC25A26 PAGR1 ZNF622 NANS SREBF1 WDR26 DBF4
EIF2B4 TERF2 TCP1 DDOST GATAD2A WDR3 NCAPG TTI1 SLC7A1 POP4 DHODH SNRPC ZNF808 RPS27A CRNKL1 NDUFC1 SLC35A1 INTS10 NOP10 MOCS3 CHAF1A POLR1H CUL1 TMEM147 VMA22
RPLP1 RPS12 RPL19 NAA20 CDC6 WAC DKC1 GTF2H4 DAP3 GTPBP8 LDB1 ELOC MRPL28 MED31 LILRA6 ZBTB35 MEAF6 ADAMTS10 EIF2B3 RPN2 CCNK TSC22D2 RANBP9 PMPCB ATXN10
DNAAF5 CDC123 ALG2 ATP6AP2 CPSF1 MRPL17 SCAP MCM10 SMARCD1 POLRMT ERAL1 RNASEK RPS15 PDCL ANAPC2 ACTR2 QRSL1 GTF2E2 TXN2 RNPS1 DNLZ SS18L2 NONO RPL28 SDE2
ELOB CCDC51 AIFM1 MCM4 FANCG PPP1R12A MRGBP GTF2F1 TGS1 NAA50 EIF3A NCAPD3 ZPR1 ADSS2 POLA2 SRP14 KRI1 EIF4ENIF1 PHAX DCTN1 TRMT5 MIIP POLG RPAIN MED26
SASS6 POLE2 MRPL24 ZCCHC7 CNOT11 LAMTOR3 ATP5MF RANBP1 CHAF1B RBBP6 EPC2 SMG6 ATP5PO NUP50 ZC3H13 ELOF1 ABHD13 TMX2 CDT1 WRAP73 NDUFB3 PRMT1 PSMD14 YJU2B TRUB2
SDHA VPS45 PTPN1 TRAPPC3 SFXN4 ACTR1A FBXO28 TPRKB GFM2 GTF2A2 KTI12 VBP1 RAD9A THAP11 ZFX CAB39 TBCC BANF1 APEX2 NSMCE4A CHMP6 MYB EMC4 HAUS5 RPP38
PSMC5 SEPHS2 ZBTB17 VCPIP1 NELFCD CDYL DDX51 ANKLE2 IPO9 ARFRP1 MRPS24 TBCD PAX2 EIF3F RPL8 AKIRIN2 CHFR CMAS SRPRB GNG5 ARIH1 NEDD1 MRPL37 E2F4 WRAP53
NKAPD1 DHX37 KIF23 SLC30A1 REEP4 SPAG7 KDM1A MRPS18A ZNF592 DDX27 CDCA5 MRPL9 NDOR1 SMNDC1 INTS6 ZMAT5 TSEN15 SCAF8 EXOSC5 DUT DDX49 RAD51D NUP153 WDR36 TRMT10C
MTOR TFB1M ACD NARS2 DNAJC8 DDX39B IDH3B WDR55 MED18 CENPU FH KMT2A COX6A1 RPL36A TTC27 MED13L RAD21 NUP62 PPP4C KCMF1 HNRNPK MRPS25 SURF1 PIAS1 ZBTB11
NMD3 GART TCOF1 NCAPD2 SRM RPRD1B POLR1G AEBP2 NUP155 SMG5 CLPP PA2G4 AFG2A CABP4 NCLN TRNT1 POLR3B PSMF1 ANAPC11 SMARCD2 GNE ZNF92 RPL37 CWC15 PSMA2
SAFB HIRA JMJD1C POLR1E APEX1 SLC25A19 CCNB1 SUGT1 RMI2 TARS2 NDUFV1 GTF2H3 U2AF2 RPL34 RCL1 USPL1 PABPC1 PDSS1 GCSH MLST8 SNAPC3 MED27 MRPS14 ZNF407 GRSF1
DDI2 DCAF1 GTF3C5 RNASEH2C XRN2 RPUSD4 OXA1L BECN1 PCID2 MYH4 ABCD4 CNOT10 VPS29 CHD1 MIPEP NUP188 NDUFB10 BORA COQ3 PDCD6 SLCO1B7 MRPL58 INCENP HAUS4 DCAF13
MYRF BRCA1 UBE2H CAP2 UQCRC2 RPL37A PABPN1 RNF8 B3GNT2 SLC25A34 SLC38A2 CD300LG PRPF4 DYNC1H1 NELFA ECSIT UFD1 TOP3A RBM25 TAF10 SNIP1 TSEN34 ESPL1 WEE1 CCNH
METAP2 CIRSR NOP9 STN1 CDK1 CTDSP1 MTIF3 PNPT1 KDM8 GUK1 SLC39A7 RCC2 RIC1 SEC61B SPDL1 OTUD7A SPC25 CRLS1 MUSTN1 HYOU1 ABCG8 FAM222A FGD6 ERP27 FAM222B
PIGB ASB12 ROPN1 SLC5A3 ZSCAN25 PUM1 LYSMD3 NUMB aavs1Gene11 ABCB9 TVP23C VPS4A LIMD1 ZBTB21 LRRC32 MSN ATP5MC1 SGSM1 ZNF133 GGH LGR6 RASL11A BKGD GDPD4 GARIN1A
C16orf54 PLK3 RBM10 GPAT4 ZNF324B FASN CTSD RCN3 TMEM130 LRRC31 ZNF322 SPI1 CPXM1 YWHAZ TTC19 STARD6 SLC16A5 CELSR2 CREBBP SNTG2 PPARGC1B BRWD1 NR0B2 F11 PEPD
C10orf95 SYNRG NEO1 RNASE4 GPR84 CDH11 DDC LRGUK KRTAP16-1 TBC1D24 RNF6 HMX3 ANKFN1 SLC30A5 KLF3 FAM181B OR3A1 STIM2 SKOR1 TCF25 SAC3D1 LPAR4 C1QTNF1 KRT73 NCSTN
DCAF12 NR1H4 H3C10 ZFHX3 WFDC3 S100B ZNF679 CALCR LPIN1 HRH2 INSR TLCD1 GPR68 CHST1 HHEX ZNF705D PAN3 GP9 ACOT7 SAP25 CSTL1 MTHFR ZFPM2 CAMK2A MAP4K3
N4BP2L2 AGO2 DGKA LRRC20 FLAD1 RARA SLC25A1 MEX3B MAP4K5

Screen: Cell-essential genes and growth restrictive genes in K-562
Authors used their newly developed DSB-independent, genome-wide CRISPR screening method, termed iBARed cytosine base editing-mediated gene KO (BARBEKO).|Authors used a cytosine base editing enzyme to generate KOs instead of a method relying on DSBs, allowing them to use very high MOI (10) to reduce the number of cells needed for screening
Cells: K-562 (Chronic Myeloid Leukemia Cell Line)
Setup: Timecourse, 30 Days
Phenotype: cell proliferation
